PRRC1
Homo sapiens, CM4AI KOLF21J CRISPRi Gene Perturbation Atlas, Harmonizome

Up-regulated genes (225):
ACOT1, ACOT12, ACSBG1, ACSL5, ALKBH7, ALX4, ANKRD18A, ANKRD60, APOC4, ARL5C, ATP6V1E2, AUP1, AVPR2, BIN2, C10orf67, C10orf90, C8orf90, C9orf152, CACNA1D, CACNG3, CALHM5, CAPN9, CARD18, CATIP, CCR2,
CD27, CD3E, CD8A, CDC42, CEACAM16, CENPK, CEP295NL, CH25H, CHAC2, CHCHD5, CHIA, CHRD, CHST5, CHST9, CLEC5A, CLRN2, COX7B2, CPLANE2, CRB1, CRTAP, CTSL, CXCR5, DAW1, DAZL, DBF4B,
DCSTAMP, DDN, DDX21, DDX59, DEFB134, DIPK1C, DLGAP1, DLK2, DMTN, DPP3, DSG3, EGR2, EIF4G3, ELSPBP1, EMG1, ENDOU, ENOX2, ERGIC1, ESAM, F11, FAM161B, FAM9C, FBXL12, FBXO22, FCER1A,
FCMR, FEZF1, FGF5, FLI1, FMOD, FNDC7, FOXC1, FOXP2, FRG2C, G6PC1, GBP6, GCM1, GCSAM, GJB3, GPR22, GRAP, GSG1L, GSK3B, GSTM5, GSTT2B, HBA1, HGD, HHLA2, HIF3A, HMGCLL1,
HUS1B, IFRD2, IL19, IL33, IRF7, ITPK1, KAT2A, KCNJ15, KCNMB3, KIF12, KLF5, KLHL33, KLK3, KLK6, KLK7, KRTAP5-7, LAPTM5, LIPH, LIPN, LLGL1, LOC101929614, LST1, LY6S, MEIG1, MEIOSIN,
MLKL, MOGS, MRGPRE, MRLN, MS4A12, MS4A15, MT1M, MUC13, MYMK, MYOCOS, NECTIN4, NLRP9, NMUR2, NPIPB15, NR2C2AP, NRP1, NT5DC4, NUGGC, OLFM4, OR10AG1, OR1B1, OR2A25, OR51L1, OR56A4, OR56B2,
OR6F1, OTP, OVCH1, PATE3, PATE4, PCDHB15, PCDHB9, PEAR1, PFN3, PGBD5, PLA1A, PNMA5, POF1B, POU1F1, POU2AF1, PRICKLE4, PRKCG, PRSS54, PTGER2, PTGFR, PTPN20, PTPRH, RAB3D, RGS22, RNF112,
RTL5, S100G, SARS2, SCNN1G, SELE, SLC10A6, SLC17A3, SLC22A1, SLC35G1, SLC36A3, SNX19, SOX13, SPACA3, SPATA31G1, SPATA46, STEAP4, TACSTD2, TAL2, TBC1D7-LOC100130357, TBX10, TCEAL7, TCF3, TG, TIMD4, TMC3,
TMEM126B, TMPRSS15, TRIM77, TRPC7, TRPM5, TSLIG3C, TSPO2, TSSK4, TTLL13, TUBA1B, TXNDC9, TYRP1, UBE2U, USP7, VN1R2, VPREB3, VTCN1, VWA3A, VXN, WARS2, WNT16, ZNF496, ZNF891, ZPLD1, ZUP1
